Organism: Homo sapiens
Source: Enrichr library LINCS L1000 Chem Pert Consensus Sigs
Set type: genes differentially expressed after treatment with a drug or compound
Resource: https://maayanlab.cloud/sigcom-lincs/#/Download

Up-regulated or higher (249):
ABAT, ABLIM1, ACAT2, ADD3, AK4, ALDH1A2, ALDOB, AMPD3, ANXA3, APOA1, APOM, AQP3, ARG1, ARHGAP26, ASAP2, ASPM, ATP10B, ATP5MC3, ATP6V1B1, AUTS2, AZIN1, BPHL, BPI, C5AR1, C7,
CASP10, CASP2, CAST, CBFB, CCNA2, CCNG1, CDH1, CDH2, CDK1, CDKN1B, CEACAM6, CEACAM8, CEBPA, CEMIP, CENPE, CENPU, CEP57, CETN2, CFI, CHL1, CHSY1, CLC, CLCA2, CLDN10, CLEC11A,
CLTB, COLEC11, CRISP3, CS, CSGALNACT1, CSTA, CTDSPL, CTSH, CXCL12, CXCL8, CYCS, CYP4F3, CYP51A1, DAXX, DCK, DCP2, DCTN4, DDX21, DEFA4, DEFA6, DEFB1, DHCR24, DHCR7, DHFR, DHTKD1,
DIRAS3, DOK5, DPEP1, DPYSL3, DUOX2, ECHS1, FABP1, FAM111A, FAM171A1, FAXDC2, FCGR2A, FCGR3B, FCN1, FGFR3, FGFR4, G0S2, GALNT3, GALNT6, GCA, GGCT, GNAS, GRAMD1C, HAO2, HIGD2A, HLA-DQA1,
HMGB2, HMGCS1, HMMR, HPD, HSBP1, HSD11B2, HSPA12A, IFI44, IFITM1, IGFBP5, IL1RN, IPO13, ITGB1BP1, KCNQ1, KCTD12, KIF11, KIF14, KIF20A, KIF5C, KLK10, KLK6, KLK7, KRT5, KRT6A, KRT6B,
KYNU, LAMB1, LAPTM5, LCN2, LEF1, LMO2, LPAR6, LTBP1, LYPD1, MAFB, MAL, MAMLD1, MAPK13, MARCKS, MATN2, MGST2, MMP8, MSMO1, MUC16, MYH10, NDC80, NDUFA1, NELL2, NGRN, NIP7,
NMU, NOLC1, NPTX1, NR2F2, NRN1, NSDHL, NSG1, NUDT4, NUP93, NUSAP1, OLFM4, OLR1, PAH, PAK1, PCYOX1L, PDCD4, PDZD8, PDZK1IP1, PER3, PGLYRP1, PI3, PIPOX, PITX1, PLAC8, PLAT,
PMEPA1, PODXL, PPP2R3C, PRG2, PRKAR2B, PSIP1, PSRC1, PTPRD, PTPRO, PTTG1, QPRT, RARRES1, RASA4, RBP1, RCBTB2, RGL1, RGS4, RHCG, RIPK4, RNASE3, RNASE6, RNF167, RPL36, RRM2, S100A7,
S100A8, S100A9, SATB2, SCD, SELENOP, SERPINB3, SERPINB4, SHCBP1, SHTN1, SIRT3, SLC12A1, SLC25A13, SLC37A4, SLPI, SMC1A, SOBP, SORD, SORL1, SPATS2L, SPRR1B, SPRR3, SQLE, SRPK1, STAP2, STAU1,
STC1, SVIL, TACSTD2, TCN1, TGFA, THBD, TM9SF3, TMOD1, TMT1A, TNFSF10, TREM1, TRIB2, TRIM24, TSPAN8, TTC38, TUBB2A, UBAP2, UMOD, UPB1, UQCRQ, VCL, VNN1, WT1, YWHAB

Down-regulated or lower (246):
CACNA2D2, GNG11, DGKZ, PSG5, MEST, SLC16A1, PLPP1, BSG, HOPX, CRYAB, GULP1, NR3C1, GRIA2, TMSB15A, PFN2, LDOC1, PTPRM, KDM5D, COL4A3, MSMB, EXT1, TCIM, DUSP5, ETNK1, HSD17B6,
DNMT3A, AGPAT2, EEF1A2, AMIGO2, MMP7, CHGB, INA, FGA, GJA1, NIT1, G6PD, KCNE4, HGS, CXCL9, CXCL13, TMEM158, TIMP1, FADS3, DUSP1, DPP4, IGFBP6, HSPB8, CAV2, LMO3, FRZB,
SPIB, MLPH, MT1H, ASS1, CFD, STK10, DNAJA3, BAG2, P4HB, COPA, POSTN, SFTPD, SCAF4, SDC4, ANGPT1, WSB1, ENPP2, HCLS1, PPP1R3C, CA2, AKR1C1, RCAN2, MYLK, MTCL1, PTGDS,
WASF1, PLOD2, CA3, PLPP3, EVA1B, CDR2L, TAGLN2, KRT18, MYBPC1, STC2, FASN, ASNS, NPIPB3, TNNC1, EFR3A, ACTA1, MBOAT7, APOD, SLC2A6, AKR1C3, DESI2, EIF1AY, TMPRSS3, RRBP1, CADM1,
MAGED1, TRIB3, NFATC1, TSC22D3, SLC4A4, ANKRD36, VASP, ZBTB20, PSAP, DDX3Y, PLEKHF1, RBPMS, SLC38A1, LOXL2, TPBG, VAMP1, JAM3, EAPP, PGC, ZHX2, CRK, VPS51, BAD, KCNS3, NOVA1,
TMEM47, CAV1, PLXND1, CD36, TSPAN13, SIK1, ALCAM, SUPV3L1, SDF4, LMNA, RAB11FIP1, PRKCZ, SNX7, BTBD3, CHST2, FBN2, NXN, MT1X, IRS2, PMP22, VGLL3, DLC1, KRT7, MT1E, AHNAK2,
STIP1, SNAP25, ZNF91, HYOU1, MMP2, DCLK1, CCDC68, UPP1, NRCAM, U2AF1, NUDT11, MYBL1, NSF, KLHL41, PLCB1, EFHD1, PAFAH1B1, IMPA2, FKBP1B, LPAR1, XYLT1, KLF9, NR0B1, RPS4Y1, DRAM1,
CDC20, NEFH, NETO2, PIP, CLU, TPM2, PDLIM5, PRPF31, PSMC3, CITED2, TUFT1, CD40, MT1G, ABHD17A, RABAC1, ADRM1, PAGE4, VPS72, PSMD11, RGS2, LPCAT1, SPOCK1, HOXB2, PFKL, KRT8,
CHRDL1, SFTPB, SLC26A3, NNMT, SRGN, CHAC1, EZR, RTN2, KLC2, FOXD1, FHL1, WNT5B, IGF2BP3, GANAB, PHACTR2, PDGFC, DPYSL2, CXCL5, DSTN, CRIP2, PLD3, ENPP1, DIXDC1, TRAPPC3, ADH1B,
CXCL2, ACTG2, TTC39A, QSOX1, HPGD, ADIRF, CXCL14, TGFB1, VPS13A, MAPKAPK2, FSD1, PROCR, E2F2, COL1A2, ARNT2, TENT4A, SLC39A6, PLEKHM1, CLPTM1, SCUBE2, CA12

Set: Lidocaine
